Organism: Homo sapiens
Source: Enrichr library LINCS L1000 Chem Pert Consensus Sigs
Set type: genes differentially expressed after treatment with a drug or compound
Resource: https://maayanlab.cloud/sigcom-lincs/#/Download

Up-regulated or higher (246):
CHIC2, ADRB2, NXN, GPRC5B, SPP1, IDO1, TEX10, KRT23, COL6A2, KRT8, UBAP2, KLK11, PIP5K1B, NUP62, B4GALT5, TBC1D2B, WASF1, LASP1, CDC20, LYPLA1, TCF12, COL6A1, COL11A1, FOXG1, TCF7L1,
NDUFS2, PAPOLG, NOTCH2NLA, MRTFB, TGDS, APOBEC3G, MT1H, CPSF4, HILPDA, MINK1, SERPINE1, DIP2C, CCK, HMGN3, NMU, TRIP6, ARHGEF2, SLC39A8, AHNAK, MFSD12, TTC19, CKS2, SLC3A1, CRYM, SLC4A7,
AMIGO2, ALOX5, UBE2Z, MRC2, NAB1, PARP12, MMP11, NCALD, MT1G, STARD7, MT1X, SCAF4, HMG20B, MYH10, ELF3, INHBA, MT1E, LIF, ANXA11, ADORA2B, DUSP6, SCGB1A1, GPR137B, ADARB1, SCNN1A,
POSTN, NMRK1, MTHFD2, CDKN1B, COL5A1, NUP85, F2RL1, DNMT3B, TAL1, SPINK2, CA2, ADO, PTBP2, CD44, LRRC17, SIRT3, CLDN7, ENC1, DEPP1, NLRP2, SLC2A1, PPP2R5E, PLEKHM1, SLC1A1, TRIT1,
APOL1, ANXA4, DIAPH2, GSPT2, MAGEA6, ZMYM3, OGA, COL5A2, SLC35F2, PHTF2, GNPTAB, TJP2, SST, ATP6V1H, ZMYM2, SYT17, CPT1A, LAPTM4B, CARMIL1, DUSP4, CDK8, APOBEC3B, CP, S100A11, GUSB,
TRIM22, SLC25A24, MT1M, GTF2I, PDGFRA, TFF3, HOMER1, SPON1, SLC20A1, TFPI2, CRP, FAM3C, FCGBP, AKAP9, KLK10, PROM1, SERPINB4, PHF20, C1QB, CYTL1, GLS, LRRC15, CBS, VPS28, ADGRG6,
MT2A, DPY19L4, LAMC2, AREG, ASS1, INHBB, ARHGEF6, ANO1, ADAM19, LAMA5, STX1A, TLE1, C9, KLHL21, NNMT, NDP, TFRC, SATB2, ARHGAP1, CDH1, CCND2, DACT1, E2F3, NUAK1, SCGB2A1,
HMGA2, CDKN2A, SERPINB1, MT1HL1, CD55, AP2B1, MPRIP, PTPN3, MACF1, INHBE, NAV3, IL32, IPO7, DDIT4, AGRN, FGFR1, STC2, CNIH4, DNAJA3, HLTF, TAP1, IFNAR1, DEFB1, IER3, FUT1,
PPARD, TSPAN12, ALG13, JPT1, MAGEA3, TMEM131, ASNS, KRT18, CDYL, SOX4, MAPK1, SRGN, MAOB, MFAP4, PLAAT4, CPSF1, PRKCI, GAB2, HMG20A, RRAD, TNS3, PLAAT3, DCUN1D4, LSM5, CX3CL1,
KLF10, EZR, CHIT1, MT1F, SOHLH2, MAST2, BAZ1A, SDC4, PPOX, COL2A1, COMP, RPS4Y1, GPC4, MET, DUSP2, EPHA2, AKAP10, GSAP, HIPK1, GALNT10, PDGFC

Down-regulated or lower (247):
MEIS2 MINDY1 RRM2 RHOB STAR AMACR PCDH9 CXCR4 NEFH AKR1C2 LY86 NEFM DACH1 CYB561 PKIA ZNF430 AOC1 DLK1 ZDHHC6 NSDHL CLDN8 TF PDZK1 AKR1B1 AKR1C1
TMEM14A IFNGR1 SLC6A2 NR4A2 ZKSCAN1 NPL MRPL33 PREB SCML1 HOXC6 PBX3 TIPARP SPCS1 FADS2 NELL2 CCN3 PENK ACAT2 MSMO1 PRKCH TXNL4B NR2F1 SEC14L2 LPAR6 NME4
TRIM16 DHCR24 FBLN5 DNAJB9 PTP4A1 SCG5 SERPINA5 RARRES1 PLA2G7 QDPR SNCA IRF9 INSM1 KIF5C ADAT1 TMEM208 EFNB2 OAT SCG2 CLU ALDH3A1 S100P PAX5 IFI44L CST3
RELN HOXA5 MLLT11 ADAMTS1 NKX3-1 PNMA2 CDS1 SRSF6 MTUS1 SDC2 TMEM123 CYP1B1 KLK2 GAS1 LGR5 PECR NCAM1 ROBO1 ZNF281 RGS5 SLC7A11 CHGB PYROXD1 MS4A1 AGAP1
TAC1 CETN2 CEBPA EPHX2 FBXL12 MAFB STMN2 PHOX2B PDIA3 LYN FGL2 TBC1D9 SV2C PPP2CA INPP5A NOVA1 IFRD2 GRIA2 GLTP TSC22D2 ZW10 LITAF DHDDS ARPC3 NPY
TCEAL9 PRPH IGFBP6 OAS1 ABLIM1 PLVAP SORBS2 MAB21L2 CDC42EP4 NFATC3 YWHAB LYRM2 MAOA REG1A TDRD12 CD83 MPZL2 STC1 SAR1B NIP7 PLPP1 MAGT1 BASP1 EIF5A VASP
DLC1 HPSE ZNF586 REG3A CDC42SE1 SRPRB ZBTB38 HSPB7 GK EPB41L3 BRD2 SUCLG2 IFI6 ACSL1 MANSC1 ACAA1 ITGB1BP1 LRP4 IFI44 NT5DC2 SH3BGRL3 MAB21L1 SLC61A1 TLR1 ENOPH1
LANCL1 MSMB GATA3 CIAO2B TENT5A POGLUT1 TUBB2A SPOCK1 COL15A1 SRC TARP RETREG1 SEC62 WWOX HMGCS1 IRS2 NDRG1 STMN4 CTSZ PRKAR2B ALK DLX2 AZGP1 MEIS1 SORD
OGFOD1 EAF2 EMP1 ME1 NAT1 IDI1 L1CAM SCD5 SC5D PCTP CHRNA3 TRIM2 CD79A TOX3 MCOLN1 DHRS3 PCP4 TACC1 SRSF7 LSR PEG3 CCDC86 ARG2 TIGAR MXRA7
ZNF91 SLCO3A1 SLC5A6 PIK3R1 RBP1 TCL1A FAM171A1 TBX3 YIPF5 BEX4 TIMP3 LTF ADH1B KLF2 OPHN1 NXF1 TGFBR3 G3BP1 TCTN1 HMOX1 SAMM50 CES1

Gene list: SNS-314
